CPC015 MCF7 24H-norgestimate-10.0
Homo sapiens, Enrichr library LINCS L1000 Chem Pert

Set type: genes differentially expressed after treatment with a drug or compound
Resource: https://clue.io/

Up-regulated or higher (9):
- ACO2 (aconitase 2)
- ADCY2 (adenylate cyclase 2)
- ADH5 (alcohol dehydrogenase 5 (class III), chi polypeptide)
- APOE (apolipoprotein E)
- ASRGL1 (asparaginase and isoaspartyl peptidase 1)
- ATP2B2 (ATPase plasma membrane Ca2+ transporting 2)
- CD33 (CD33 molecule)
- DUSP22 (dual specificity phosphatase 22)
- RAD50 (RAD50 double strand break repair protein)

Down-regulated or lower (6):
- API5 (apoptosis inhibitor 5)
- CDT1 (chromatin licensing and DNA replication factor 1)
- CTRB2 (chymotrypsinogen B2)
- HTR3A (5-hydroxytryptamine receptor 3A)
- NOSIP (nitric oxide synthase interacting protein)
- SYNRG (synergin gamma)
